# ML-179

Organism: Homo sapiens
Source: Enrichr library LINCS L1000 Chem Pert Consensus Sigs
Set type: genes differentially expressed after treatment with a drug or compound
Resource: https://maayanlab.cloud/sigcom-lincs/#/Download

Up-regulated or higher (244):
ADD3, ANKHD1, ANPEP, APLP2, AREG, ARG1, ARG2, ARL6IP1, ATP6V1A, AURKA, BAG4, BDH2, CACYBP, CANT1, CAPG, CARHSP1, CCNA2, CCNE1, CD36, CD59, CD74, CD9, CD99, CDC20, CDH1,
CDKN1B, CDKN2C, CHORDC1, CITED2, CKB, CLC, CLDND1, CLIC1, CNOT8, COL2A1, CRCT1, CREBBP, CRIP1, CRISP3, CSTA, CTSV, CXCL14, DAZAP2, DCK, DHRS11, DIAPH1, DIDO1, DLC1, DLX5, DSG1,
DSP, EFHD1, EIF1AX, EMP1, ENC1, ENPP2, EPHX1, EREG, ESM1, ESR1, ETS2, EZH2, F2RL1, FAM171A1, FASTKD5, FBXO11, FGFR3, FN1, FOXJ3, FTO, GABARAPL2, GCG, GGH, GLRX, GLUD2,
GLUL, GNA15, GPX3, GRAMD1C, GSTA1, HIC2, HOXA1, HSPA8, ID1, ID2, ID3, ID4, IDH2, IDI1, IDS, IFITM2, IGFBP2, IL1RN, ING2, IVNS1ABP, JPT1, JUP, KCTD12, KIAA0232, KIF5B,
KLF10, KLHL7, KLK10, KLK5, KPNA2, KRT14, KRT16, KRT23, KRT5, KRT6A, KRT6B, LAPTM4A, LCN2, LEPROT, LGALS1, LGALS2, LGALS3, LMNB1, LMO2, LTF, LUZP1, LYZ, MAFB, MALL, MAP4K4,
MAPK1, METTL9, MEX3C, MEX3D, MGST3, MICAL2, MICB, MMP9, MOB4, MORC3, MPO, MS4A3, MSMO1, MSX1, NASP, NFATC3, NHERF1, NMT2, NPTX2, NRAS, NRGN, NUDT4, NUP58, OAT, OLFM4,
PAQR3, PARP2, PCK1, PDGFD, PELI1, PI3, PKP1, PLEKHF2, PLK1, PLK2, PPM1B, PPT1, PRG2, PRPF18, PSMD12, PTP4A1, PTTG1IP, RAB11FIP1, RAB25, RAB5C, RAD23B, RAPGEF2, RCOR1, RGCC, RIT1,
RNASE1, RNF11, RTN4, RYBP, S100A10, S100A12, S100A14, S100A7, S100A8, S100A9, SCGB1D2, SCGB2A1, SCGB2A2, SDCBP, SEC14L1, SELENBP1, SERPINA1, SERPINB2, SERPINI1, SESN1, SFN, SGCB, SGK1, SI, SLC11A2,
SLC26A3, SLC2A3, SLC35F5, SNRPB, SPRR1A, SPRR1B, SST, STAM, STK17A, STOM, STX3, SUN1, TACSTD2, TAF15, TAL1, TGFB1, THAP12, TIE1, TLE4, TMEM14B, TMSB15A, TNNT1, TOB1, TPPP3, TPSB2,
TSC22D1, TSPAN13, TUBA1A, TUBB2A, TUBB4B, TXNIP, U2AF1, UBE2C, UBE2D1, UGCG, VAMP3, VCPKMT, VEZF1, VTCN1, WDR47, YKT6, ZDHHC7, ZFP36L1, ZFP36L2

Down-regulated or lower (244):
SLC2A6, RBM8A, DOK5, LGALS4, EPN2, FUT8, PDE4DIP, ARHGAP32, UST, CLGN, ZKSCAN1, PLEKHA5, DCLK1, RPRD1A, NRN1, NQO1, ZNF91, ETFB, SPATS2L, MAGEA3, ANKRD10, PARP4, RAB29, C1QB, NPAS2,
RXYLT1, LAMA4, ABCC3, DST, KYNU, TOX3, CADPS2, ZHX2, AKAP10, ISG20, DIPK1A, TENT5A, SLC38A1, IRS2, SPINK1, FAR2, EIF5A, LONP2, EPS8, NOL3, PYROXD1, TBC1D31, DNAJC12, IFI44L, SRPX,
STK10, WDR13, PGLS, ANOS1, CEMIP2, TFF2, TIMP4, NTS, CDC25B, SPG11, SPATA20, KRT7, CADM1, CST1, MCCC2, MX2, BCCIP, SNAPC5, TPM2, L1CAM, WDR45, LETMD1, FBN1, GOLPH3L, KLHL21,
ZNF721, HBB, C2CD5, CEMIP, BRCA1, MS4A4A, TENM1, DDX3Y, OXTR, KDM5D, NUP133, ZNF544, GOLGA8A, ABCB6, SEMA3C, GSDMB, NID2, TBL2, CD38, PWP1, GPX2, ZBTB20, TM4SF4, LAMA3, DGLUCY,
NRCAM, ITGB4, TIMM17B, CITED1, ABHD11, EIF1AY, ADAM12, CD300A, CPS1, OSMR, LMO3, TMCO6, TCIM, OAS3, CHL1, PUS7, CHRDL1, UPK3B, BAG1, PLCB4, DHDDS, PCSK1, NDNF, HMOX1, HDAC6,
TSEN2, ZBTB35, FBXW12, SCD5, PRKACB, ZNF451, CSTF3, SLC2A5, VEGFB, IGF1, IMPDH2, SCG5, CP, PAN2, AOX1, CFD, POLD4, CX3CR1, MGLL, C1RL, ASPH, OARD1, NCAM1, CXCL5, CTSE,
LAMB3, WASHC3, OAS1, ETV5, RRAGD, SFTPA2, OPHN1, DDAH1, SULT1C2, CRK, PPARG, RNF128, INSR, VLDLR, FAM216A, TOGARAM1, IBTK, SLC7A11, TSPAN8, NPY1R, SLC24A3, CEACAM5, DIXDC1, ANXA10, ATP5F1D,
UBE3C, AMDHD2, FTSJ1, GATM, MTCL1, COL11A1, PPP1R10, GALNT7, SLC1A3, LIAS, TXNDC9, TMEM260, TMEM176B, POPDC3, RNMT, INTS13, SRPX2, ZNF160, KMT5B, TRIP6, RWDD2B, PNOC, LAIR1, KRCC1, SCYL3,
HMGCS2, BHLHE41, PDCD6, ASS1, APPBP2, RBPMS, ETNK1, CNOT4, THEM6, OAS2, NEBL, ATR, RPS4Y1, HPCAL1, XAF1, GALE, CIAO3, MX1, NOL8, FNDC3B, GTF2H1, AOPEP, SPOCK1, DEPTOR, ACOX2,
PLAC8, IFIT3, TPD52, NFX1, MAGEA6, PRMT3, RFX5, CD55, HNMT, HSPA6, TIMM9, ZNF665, SLC27A6, ABCA1, TRIM16, IFRD2, NFASC, TRAPPC12, IRS1
